BRD-A58924247_2-[(chloroacetyl)(4-methoxyphenyl)amino]-N-cyclohexyl-2-pyridin-3-ylacetamide_HT29_24.0_h_10.0_um
Homo sapiens, Harmonizome dataset LINCS L1000 CMAP Signatures of Differentially Expressed Genes for Small Molecules

Set type: small molecule perturbation
Association: gene-small molecule associations by differential expression of gene following small molecule perturbation
Measurement: gene expression by L1000 assay

Increased expression (141):
SCGB2A2, ATP6V1G1, SYNM, LIN37, HERPUD1, KRT6A, KCTD5, CDKN1A, SPRR2B, DSP, TIMP2, CD163, CTTN, IGF1R, KLHL21, AKR1C1, KRT16, GLA, KCNK1, PLPP3, KDM3A, KLHL24, ADM, TIAM1, SPSB1,
SQSTM1, RALA, KRT14, KYNU, CD9, SMAD3, NPTX2, MAP7D1, CADM1, KRT6B, CSGALNACT1, SMOX, TP63, S100A2, MIR22HG, LCN2, SPOCK1, KRT5, JAG1, ANO1, POLD4, RALGDS, PIR, RRAGC, IGF2BP3,
WDTC1, 1060P11.3, EMP1, AQP3, NTRK2, WDR45, BAG3, S100P, WIPI1, CBR3, TGFA, DST, AHNAK2, ABCB6, MAP1LC3B, BASP1, HSPB8, LAMB3, NDRG1, SLC7A11, STC1, CYP1B1, CTSB, ANXA1, FOXO3,
ABCA1, SFN, LYPD3, GCNT3, EDEM1, TUFT1, UPP1, HTATIP2, CYB5R1, KRT17, FLG, CTSL, ISG20, EPAS1, TPD52L1, ECM1, TFAP2C, SPINT2, RHOF, PDLIM4, ALDH1A3, CARS1, ATP6V1C1, RPS4Y1, EZR,
APOD, TGFBR2, FN1, F2RL1, AKR1C2, CHIC2, HMOX1, PNOC, GSN, GABARAPL1, HSPA1A, TXNRD1, NUCB2, PERP, DUSP5, S100A7, DNAJB9, TM4SF20, SAT1, DDIT4, DNAJB2, CLIP1, GLRX, DDIT3, LPIN1,
UBE2H, AKAP13, SERPINB5, DIO2, SPAG9, NPC1, RNF19B, QPCT, IPO13, FOSL1, AIM2, HBP1, RHOQ, SCGB1D2, TRIM29, KLK5

Decreased expression (159):
ADH1B, ADH5, AKAP7, ANOS1, ANP32A, ATF1, ATP5MC2, AURKA, AUTS2, BPHL, BST2, BUB1, C2CD5, C7, CA1, CAD, CAT, CCDC85B, CCNA2, CCNG1, CD302, CD69, CDC20, CDK1, CDKN3,
CHEK2, COL1A2, COL3A1, COL5A1, CX3CR1, CYB5A, DCK, DEK, DLEU1, DLGAP5, DMAC2L, DPYD, EIF2S3, ELAVL1, ELP5, FABP1, FAM13A, FEN1, FERMT1, FGFR4, FSTL1, FUS, GATA2, GINS1, GRB14,
GUCY1A1, H2AX, H4C3, HADH, HMGN3, HNRNPA0, HPRT1, HSPB1, ID1, IFITM1, IFITM2, IFITM3, ITGA4, JADE2, KIF20A, LIG1, LMNB1, LMNB2, LOXL1, LSM2, LSM3, LSM6, LSM7, LTF, LUM,
LY6E, MAD2L1, MCM2, MCM3, MCM5, MCM6, MEX3D, MRPL42, MSH6, MSL1, MTHFD1, MYH10, NEDD9, NME4, NR2F1, NR2F2, NREP, NUCKS1, PAFAH1B3, PAICS, PAN2, PBK, PBX1, PCLAF, PIP4K2B,
PLK1, PODXL, POLR3K, PRC1, PRDX2, PRKACB, PRMT1, PROM1, PRPF19, PTGER2, PTTG1, PXDN, RARRES2, RFC3, RGS1, RGS13, RGS2, RNF130, RPL31, RPS21, RSL1D1, SAMSN1, SCP2, SELENBP1, SEPHS1,
SEPTIN11, SERBP1, SERPINA1, SERPINF1, SKP2, SLC11A2, SLC19A1, SLC4A4, SLC5A6, SNHG32, SNRPF, SORL1, SOX4, SPARC, SRSF1, SRSF3, STMN1, SUV39H1, SYNCRIP, TARBP1, TFPI2, TIA1, TIMM13, TMEM109, TMPO,
TMSB15A, TOX, TPX2, TRIM14, TSEN2, TSPAN6, TSPAN8, VRK1, XIST
